Organism: Mus musculus
Source: Enrichr library RNAseq Automatic GEO Signatures Mouse
Set type: genes differentially expressed between conditions of a GEO RNA-seq study

Up-regulated or higher (250):
4930523C07Rik, A730049H05Rik, Acadl, Acta2, Actn1, Adamts14, Adamtsl3, Adgre5, Adgrg6, Aebp1, Afap1l2, Agtr2, Ahnak, Akr1c14, Amotl2, Angptl4, Anxa1, Anxa2, Anxa3, Arsi, Asap3, Ass1, Atoh8, Axl, Bcas1,
Bicc1, Bmp4, C1qtnf6, C1s1, C3, Ca2, Calhm5, Casp12, Casq1, Cast, Cav2, Cavin1, Ccdc190, Ccdc80, Ccn1, Ccn2, Ccnd3, Cd109, Cd248, Cd44, Cd9, Cebpb, Cebpd, Clcf1, Cldn11,
Clic1, Cmtm3, Cnn1, Cnn2, Cnn3, Cntf, Col11a1, Col14a1, Col1a1, Col1a2, Col3a1, Col4a5, Col4a6, Col5a1, Col5a2, Col6a1, Col6a2, Col8a1, Cpt1a, Cpt2, Crb2, Crtap, Cryab, Csf1, Csrp1,
Ctnna1, Ctnnal1, Cxcl1, Cyp1b1, Ddo, Dlk1, Dpt, Dysf, Eef2kmt, Efemp2, Ehd2, Lbp, Emp1, Enpp6, Epb41l2, Ephb4, Erbb2, F3, Fa2h, Fas, Fbln2, Fbxo32, Fgfrl1, Fgl2, Fkbp10,
Flnc, Fmod, Gbp2, Gbp3, Ggta1, Glipr2, Gltp, Gm973, Gpc3, Gpr17, Gsn, Hadh, Heg1, Hmgb2, Hmox1, Hspb8, Icam1, Idh2, Ifit3, Ifit3b, Igf2, Igfbp3, Igfbp6, Il1r1, Irx1,
Itga1, Itga7, Kctd11, Lamb2, Lcn2, Lims2, Lmod1, Lox, Loxl1, Loxl2, Lrp2, Lrrk1, Ltbp2, Man2b2, Map3k8, Mfap4, Mfap5, Mmp2, Mrc2, Msn, Msrb3, Mt1, Mt2, Mag, Mtap,
Mxra8, Myl12a, Myl9, Myo1e, Myof, Myrf, Naga, Nek6, Nes, Nfkbiz, Niban1, Nid2, Nkx2-2, Nrk, Nuak2, Oasl2, P3h2, Padi2, Pard3b, Parp3, Pawr, Pcolce, Pdgfrl, Pdk4, Pdlim5,
Pdpn, Plcd4, Plcg2, Plekha2, Plekhf1, Plekhg3, Plp1, Plscr2, Pltp, Plxnb3, Ppic, Prdx6, Mbp, Pros1, Prss23, Prtg, Tep1, Ptpn14, Ptx3, Tns1, Rab32, Rab38, Rab7b, Rcn3, Ripor3,
Ripply1, Rln1, S100a11, S1pr3, Sdc4, Serpina3h, Serpina3n, Serping1, Shroom3, Slc12a7, Slc2a4, Slc39a12, Slc7a2, Snx33, Sorbs3, Sox8, Sparc, Stard8, Steap4, Stom, Syde1, Tagln, Tagln2, Tapbp, Tcea3,
Tead3, Tead4, Tfcp2l1, Tgfbr2, Tgm1, Tgm2, Thbs1, Thbs2, Tln1, Tlr2, Tmbim1, Tmem176a, Tmem63a, Tnfaip2, Tnfrsf1a, Tpm2, Trim56, Tubb6, Txnip, Uaca, Ucp2, Vcam1, Vgll3, Vim, Vwa5a

Down-regulated or lower (250):
Kifc2, C2cd2l, Lrrtm3, Pcsk2, Crtac1, Pgr, Faim2, AI854703, Ajap1, Prkar1b, Cbln1, Tspan13, Slc12a5, Kctd12, Rusc1, Trpa1, Hs3st4, Gpc5, Tubb3, Smim13, Klhl2, Syt16, Sdc3, Egr3, Sult4a1,
Asns, Stxbp5l, Aatk, Kcnh1, Actr3b, Serpini1, Usp43, Gnb4, Syp, Lingo3, Acsl4, Fezf2, Rasgrp2, Tunar, Ppp2r2c, Neurl1a, Celf6, Grik1, Kcnc2, Vwc2l, Ywhag, Dok5, Gabrd, Trnp1, Iqcj,
Map7d2, B4galnt1, Nefm, Filip1, Thy1, Napb, Cdk5r2, Snhg11, Prrt3, Slc6a17, Mgst3, Sv2a, Sema7a, Gnai1, Lrfn1, Pak6, Gap43, Plch2, Chst1, Bean1, Sptbn4, Syn2, Camkk2, Tuba4a, Lingo1,
Rapgefl1, Col19a1, Tbc1d9, Atp8a2, Slco3a1, Fbxw7, Gpr12, Gnaz, Otof, Nt5dc3, Syngr1, Idi1, Mmp17, Adarb1, Unc5a, Lrrtm1, Lrrc3b, Arhgdig, Chga, Jakmip1, Syngr3, Efnb3, Cplx1, Cacng2, Prkcz,
Chgb, Cds1, Cabp1, BC030500, Fabp3, Enc1, Gfod1, Nxph3, Pfkp, Ttll7, Macrod2, Agap2, Dlgap3, Panx2, Cnih3, Tes, Hrh3, Ppm1h, Kcna1, Kcnh3, Kcnf1, Trim46, Phyhip, Calm2, Carmil2,
Kif5c, Vgf, Unc13a, Kcnab2, Rbfox3, Chd5, Clstn3, Psd, Adcy5, Arhgef28, Cadm3, Herc3, Arhgap44, Gdf10, Atp12a, Reln, Nap1l2, Ckmt1, Stmn4, Dhcr24, Dhcr7, Efna3, Kctd13, Ppfia4, Grm7,
Kcnip4, Acot7, Pthlh, Ldlr, Zdhhc22, Kcnc4, Uhmk1, Adap1, Lsm11, Dzank1, Gprin1, Ablim2, Sec14l3, L3mbtl4, Myo5b, Stx1a, Tbc1d30, Nrn1, Gng7, Atp2b3, Pcdha1, Galntl6, Cacna1i, Efcab6, Nxph2,
Ncdn, Lyrm9, Chst8, Rims4, Cdkl2, Ptpru, Ccdc85a, Rab15, Tppp, Alkal2, Atp6v1g2, Phactr3, Prdm8, Adcy1, Mchr1, Rasgrf2, Pnma8a, Ngef, Calb1, Cntnap3, Fam184b, B4galt6, Scn2b, Gpr158, Slc2a3,
Ywhah, Cgref1, Faah, Matk, Met, Cdh9, Igsf21, Tmem151a, D130043K22Rik, Hba-a1, Gpr26, Pitpnm1, D830030K20Rik, Chrm3, Fam81a, Gsg1l, Mmp24, Kcnmb2, Fam43b, Dmtn, Ppfia3, Tmem210, Marchf4, Nrsn1, Ramp3,
Tgm3, Sowaha, Cnrip1, Mturn, Uchl1, Osbpl10, Arfgef3, Golga7b, Spock2, Tmem150c, Syt13, AI593442, Cbarp, Fkbp1b, Pou3f1, C2cd4c, Hmgcr, Kcna4, Adam11, Iqschfp, Slc7a1, Sema4a, Rhof, Fam131b, Cyb561

Gene set: Activity-Induced Late-Onset H3K9Me3 Modification GSE93682 1
Study: GSE93682
